CPC009 PC3 24H-5-nonyloxytryptamine-10.0
Homo sapiens, Enrichr library LINCS L1000 Chem Pert

Set type: genes differentially expressed after treatment with a drug or compound
Resource: https://clue.io/

Up-regulated or higher (51):
AAGAB, ABL1, ADCY9, ADCYAP1, ADH5, AK2, AKIRIN2-AS1, AKR1A1, ALG12, APEH, APOE, ARHGAP28, ASB4, BATF, BIK, CA12, CACYBP, CASP6, CBFA2T2, CCDC144A, CEP72, CEP76, CFH, CHRDL1, CLN5,
COL1A1, CRY2, CXCL11, DCAF11, DIPK2B, DPM2, DSG2, ETV2, FMO2, GHR, GNB5, HNRNPH2, HTR5A, KRT4, NAXD, NOTCH1, PHKB, PIN1P1, PLS1, PTK2B, SMARCA4, SMC1A, SRCAP, TNK2, VPS26C,
ZNF329

Down-regulated or lower (19):
PYGL, PDE4DIP, GPX7, CPNE6, CCDC25, CXCL2, AMH, OXCT1, ASF1A, TPSB2, SYNRG, ARID3B, IMPDH1, LHX1, CD44, DAXX, CPOX, TERF2IP, LPGAT1
